# Transcriptome Control Fto-Knockdown Hoc313 GSE133857 1

Organism: Homo sapiens
Source: Enrichr library RNAseq Automatic GEO Signatures Human
Set type: genes differentially expressed between conditions of a GEO RNA-seq study

Up-regulated or higher (250):
MGRN1, ACTG1, UNKL, YBX1, SPARC, DPYSL3, B4GALT1, GJA1, ACKR3, GRWD1, P4HA1, BOD1, COL6A2, FLNB, WSB1, UGCG, SRPRA, COLGALT1, SEC61A1, STX12, VGLL4, GOLGA3, WNT5B, TEX261, C1QTNF6,
TGFA, JPH2, DNAJB2, AKR1B10, MAPK8IP1, TMSB10, LAMTOR1, JUNB, EIF3B, WSB2, CD99L2, HSPB1, TNFSF15, SDC4, CFL1, ARHGAP1, CCND3, ZNF469, EGLN3, CBLB, CXCL2, CCN2, IFITM3, MYL9, RNF24,
DCBLD1, TMSB4X, KCTD11, CSF1, KCTD5, GABARAPL1, SLC36A1, THBS1, TOLLIP, SLC22A23, TGFBI, GET4, P4HB, SOX4, NUTF2, SEMA3C, MANBAL, SLC45A4, ARLN, INHBA, EIF6, LSM4, TMBIM1, SGTA, IL32,
TADA3, SERPINE2, NDRG1, CLDN1, VASP, ZFAND3, MAPKAP1, BTBD3, RAB10, SS18L1, PTMS, MAP2, ZZEF1, ATF3, TNC, ACTN1, ACTB, TRIM29, REXO1, DYNLL2, FTH1, TMEM40, NFIX, RBM3, SCD,
GPI, MCRIP1, GBP1, EPB41L1, MSC, SPP1, TACSTD2, NCS1, C1QL1, PFN1, NIPSNAP1, S100A10, L3HYPDH, ENC1, CALU, NEDD9, VHL, ESYT2, VPS26C, CMTM4, GDF15, PES1, RTN4, B3GALT6, PDIA4,
MYL6, H2AC6, HLA-C, KLF10, UPP1, ILRUN, NSMF, HLA-B, EFEMP1, HMOX1, P3H2, ULK1, ENO1, RAB7A, ACTA2, TIMP2, PMM2, WWTR1, MYH9, MIF, TUBA4A, PDK1, PMEPA1, IFT27, PLK2,
PCSK7, CTF1, ZBTB18, TUBA1A, DPYSL2, DAG1, AKR1C3, SRXN1, HSD17B10, MSN, ZCCHC3, ZSCAN31, OSGIN1, PGK1, SCARB1, SCAF1, UGT1A10, MIMS2, DPM2, PTPRF, PDCD6, KCNG1, DUSP8, PFKFB3, WDR1,
ALDOA, PLOD2, MSRB3, SRF, TNNT1, PTPMT1, TPM2, FSCN1, ATXN7L3, CDKN1A, DDIT4, GPC1, ITM2B, MED29, SYNPO, SPRYD3, BNIP3, NUPR1, AHCY, CTSB, MYADM, NGRN, FAM168B, PDGFB, CH507-42P11.8,
VSTM2L, ARPC4, SERPINH1, GADD45A, SOCS7, ADAMTS2, TAGLN2, PFKP, ABHD4, TBC1D2, TAGLN, SERF2, BDNF, MGAT4B, TPM1, BCAN, PALLD, SLC2A3, CTSC, MBTPS1, FLNA, NABP1, JAG1, SEC13, RAB1B,
SGK1, LRIG3, TPM3, CDK5R2, SMG5, TNFAIP2, COL1A1, ABI3BP, PRELID1, TMEM250, SERPINE1, ADGRB2, GPRC5A, STC2, NUAK1, ORAI3, COL5A2, GLTP, H3-3A, TMEM265, YWHAG, COTL1, ARID3A, POFUT2, RAB5IF

Down-regulated or lower (250):
ACADVL ACLY ADAM15 ADPGK AGFG2 ALDH1A3 ANKFY1 ANLN ANTXR2 APLP2 APOBEC3B APOBEC3C ARHGAP11A ARPC5 ARSB ASF1B ASPM ATF6 ATP13A3 ATP2B4 ATP6V0E1 AURKA AXL AZI2 B4GALT5
BACH1 BIRC5 BMF C4A CAND1 CAPRIN1 CBX3 CBX5 CCL5 CCNA2 CCNB1 CCNB2 CCND1 CD44 CD68 CDC20 CDC23 CDC25C CDH13 CDK1 CDK2 CDKN2C CFB CLDND1 CLMP
COPS8 CPNE1 CPNE3 CSE1L CSF3 CSNK2A1 CTDSP2 CYBRD1 DCBLD2 DCTN4 DEPDC1 DEPDC1B DNMT1 DOCK5 DPY19L4 EDIL3 EFCAB14 EHD1 EIF5A2 ENOPH1 EVC F2R FADS1 FAM167A FAM20C
FKBP1A FOSL1 FOXM1 FSTL1 FTO FUCA2 FUT8 G3BP2 GDE1 GGH GMFB GNA13 H2AZ1 HDAC1 HDGF HERC5 HIGD1A HMGA1 HMGB1 HNRNPA1 HPS3 HSD11B1 HSPH1 IFIT2 IFIT3
IL11 IL1A IL1B IL33 IL6ST IL7R IRS1 ITGAV ITGB1 KCNAB2 KIF15 KIF18B KIF20A KIF3C KPNA2 L1CAM LAMP1 LGR4 LHFPL2 LIPA LMNB1 MAP3K3 MAPK1 MAT2A MCM10
MCM4 MCM5 MCM7 MDK MELK MGLL MT2A MTMR2 MYBL2 MYLK MYO5A NAV2 NCAPH NCKAP1 NCOA4 NCOR1 NEDD4L NEMP1 NHSL3 NONO NRP1 NSD2 NT5E NUP88 OAS3
OASL OSMR PAQR5 PARP14 PCBP2 PCNA PCNX4 PDCD6IP PDLIM5 PERP PHLPP2 PIGK PKMYT1 PLAU PLK1 POFUT1 PPP1CC PRDX6 PREPL PRKD3 PRKDC PTGES PTP4A2 PTTG1 PTTG1IP
RAB5C RAB8B RACGAP1 RAP1B RB1 RGMB RHOBTB3 RPL15 RPL3 RPL4 RPS6KA3 RRM2 RRM2B SACK1D SEMA3F SERBP1 SERINC3 SFRP1 SH3BP2 SIRPB1 SLC16A2 SLC20A1 SLC25A37 SLC35A4 SLC37A2
SLC38A2 SLC9A7 SLCO4A1 SMC4 SMG7 SNTB2 SPAG5 SRPX2 STK25 STK4 STT3B SUPT16H TACC1 TBC1D8 TCF19 TGFBR1 TGFBR2 TGFBR3 TGM2 TK1 TLR4 TMED5 TMEM106B TMPO TNPO1
TOP2A TPBG TPX2 TRIOBP TSPAN4 TTYH3 TUBA1B TYMS UBE2C UBE2M UBE2Q1 UHMK1 USP18 UTRN VPS39 WDHD1 WIPI2 YAP1 YARS1 YWHAQ ZBTB38 ZDHHC20 ZFP91 ZKSCAN8 ZNF664

Study: GSE133857
